Organism: Homo sapiens
Source: Harmonizome dataset CMAP Signatures of Differentially Expressed Genes for Small Molecules
Set type: small molecule perturbation
Association: gene-small molecule associations by differential expression of gene following small molecule perturbation
Measurement: gene expression by microarray

Increased expression (98):
ABCC6, ABCG2, ABHD6, AP4S1, ARHGAP35, ARHGEF2, AURKC, BAZ2A, BTG2, C11orf16, C1orf54, CCKAR, CCL22, CCNG2, CD52, CDKL2, CEACAM7, CEND1, CLCN7, CLUHP3, CNOT3, CNTNAP2, CRYBG2, CXCR4, DAPK2,
DDIT3, DDIT4, EDN3, EEIG1, ENOX2, FAXDC2, FBXO22, FCN1, FGF18, FLT1, GAB1, GART, GHRHR, GRB7, HABP4, HERPUD1, HLA-DOA, HMOX1, HOXB7, HSD3B1, IGHD, IL2RG, INKA2, INS, INSIG1,
ITGAL, JHY, KCNAB1, LARGE1, LRRFIP1, LY6G6C, MEGF9, MORC1, MPPE1, MYOZ1, NFASC, NPC1, NR4A2, NUPR1, OSGIN1, PARP3, PCDHA5, PDE4DIP, PF4V1, PIK3C2G, PNRC1, PRKCA, PRMT2IP, RAD52, RAP2B,
RCE1, RHBG, RIC3, RTN2, RXRB, SEMA6A, SGCD, SH2D3C, SLC2A3, SLC7A11, SPATA31F2P, SQSTM1, SRPX2, SULT1E1, SYCE1L, TAF1C, TBC1D30, TLE4, TRIB3, TRIM29, UNC13A, ZBTB20, ZNF589

Decreased expression (94):
- AARSD1 (alanyl-tRNA synthetase domain containing 1)
- ABCA3 (ATP binding cassette subfamily A member 3)
- ADTRP (androgen dependent TFPI regulating protein)
- AEN (apoptosis enhancing nuclease)
- AKR1C4 (aldo-keto reductase family 1 member C4)
- ANKRD2 (ankyrin repeat domain 2)
- APOLD1 (apolipoprotein L domain containing 1)
- ATAD5 (ATPase family AAA domain containing 5)
- ATPAF2 (ATP synthase mitochondrial F1 complex assembly factor 2)
- BDH1 (3-hydroxybutyrate dehydrogenase 1)
- BNC1 (basonuclin zinc finger protein 1)
- C22orf46P (chromosome 22 open reading frame 46, pseudogene)
- CAMKMT (calmodulin-lysine N-methyltransferase)
- CBLIF (cobalamin binding intrinsic factor)
- CDKN2AIP (CDKN2A interacting protein)
- CENPO (centromere protein O)
- CLCN5 (Cl-/H+ antiporter 5)
- CLTCL1 (clathrin heavy chain like 1)
- CMKLR2 (chemerin chemokine-like receptor 2)
- CWF19L1 (CWF19 like cell cycle control factor 1)
- DCAF17 (DDB1 and CUL4 associated factor 17)
- DDX31 (DEAD-box helicase 31)
- DNAH17 (dynein axonemal heavy chain 17)
- DNAH7 (dynein axonemal heavy chain 7)
- DUSP9 (dual specificity phosphatase 9)
- EBF2 (EBF transcription factor 2)
- EGR2 (early growth response 2)
- ERCC2 (ERCC excision repair 2, TFIIH core complex helicase subunit)
- GABBR1 (gamma-aminobutyric acid type B receptor subunit 1)
- GLDC (glycine decarboxylase)
- GSTCD (glutathione S-transferase C-terminal domain containing)
- H2AC14 (H2A clustered histone 14)
- H3C7 (H3 clustered histone 7)
- HDAC7 (histone deacetylase 7)
- ICOS (inducible T cell costimulator)
- ID1 (inhibitor of DNA binding 1)
- IL24 (interleukin 24)
- IL6 (interleukin 6)
- ISYNA1 (inositol-3-phosphate synthase 1)
- KANSL1L (KAT8 regulatory NSL complex subunit 1 like)
- KANSL3 (KAT8 regulatory NSL complex subunit 3)
- KRT86 (keratin 86)
- LIG4 (DNA ligase 4)
- LMNB1 (lamin B1)
- LMO7 (LIM domain 7)
- LOC202181
- LRRC61 (leucine rich repeat containing 61)
- LYL1 (LYL1 basic helix-loop-helix family member)
- MAGEH1 (MAGE family member H1)
- MAL (mal, T cell differentiation protein (MAL blood group))
- MAP4K2 (mitogen-activated protein kinase kinase kinase kinase 2)
- MATN3 (matrilin 3)
- MGAT4A (alpha-1,3-mannosyl-glycoprotein 4-beta-N-acetylglucosaminyltransferase A)
- MOCS3 (molybdenum cofactor synthesis 3)
- MRPL41 (mitochondrial ribosomal protein L41)
- NAA15 (N-alpha-acetyltransferase 15, NatA auxiliary subunit)
- NPM3 (nucleophosmin/nucleoplasmin 3)
- OR1G1 (olfactory receptor family 1 subfamily G member 1)
- PADI1 (peptidyl arginine deiminase 1)
- PALMD (palmdelphin)
- PEX26 (peroxisomal biogenesis factor 26)
- PLD3 (phospholipase D family member 3)
- PMCH (pro-melanin concentrating hormone)
- PPCDC (phosphopantothenoylcysteine decarboxylase)
- PRDM14 (PR/SET domain 14)
- PRKAA2 (protein kinase AMP-activated catalytic subunit alpha 2)
- PRSS12 (serine protease 12)
- PTPRE (protein tyrosine phosphatase receptor type E)
- PUM3 (pumilio RNA binding family member 3)
- RAPGEFL1 (Rap guanine nucleotide exchange factor like 1)
- RHBDF2 (rhomboid 5 homolog 2)
- RNF126P1 (ring finger protein 126 pseudogene 1)
- RPP25 (ribonuclease P/MRP subunit p25)
- RPUSD2 (RNA pseudouridine synthase domain containing 2)
- RTL10 (retrotransposon Gag like 10)
- S1PR1 (sphingosine-1-phosphate receptor 1)
- SLC12A8 (solute carrier family 12 member 8)
- SOX21 (SRY-box transcription factor 21)
- SP140L (SP140 like nuclear body protein)
- SPIDR (scaffold protein involved in DNA repair)
- TAF4B (TATA-box binding protein associated factor 4b)
- TIMM50 (translocase of inner mitochondrial membrane 50)
- TMPRSS4 (transmembrane serine protease 4)
- TTC4 (tetratricopeptide repeat domain 4)
- TUBA3C (tubulin alpha 3c)
- TWNK (twinkle mtDNA helicase)
- USP20 (ubiquitin specific peptidase 20)
- USP5 (ubiquitin specific peptidase 5)
- ZBTB48 (zinc finger and BTB domain containing 48)
- ZNF215 (zinc finger protein 215)
- ZNF230 (zinc finger protein 230)
- ZNF415 (zinc finger protein 415)
- ZNF480 (zinc finger protein 480)
- ZNF492 (zinc finger protein 492)

Gene set: norcyclobenzaprine-4190
